Organism: Mus musculus
Source: Enrichr library RNAseq Automatic GEO Signatures Mouse
Set type: genes differentially expressed between conditions of a GEO RNA-seq study

Up-regulated or higher (250):
Atp6v1e1 Pcbp1 Cyc1 Rps10 Atp5f1e Scg5 Rpl18 Cdkn2d Txn1 Ran Micos10 Rps7-ps3 Elob Psmb6 Atp6v0b Ndufc2 Cst3 Ctsz Igsf8 Prdx5 Rps4x Gm15500 Mydgf Polr2f Rps20
Mcm5 Eif1 Ramp1 Rps27l Sdhd Psmb5 Tomm6 Rplp0 Ndufa7 Rps15 Ndufv1 Aplp1 Cox6a1 Hes6 Cela1 Rps19 Rpl36a Pkm Commd4 Rab5c Rpl15-ps3 Ndufb8 Rps9 Bpifb6 Cox14
Rack1 Tuba1a Apoo-ps Ly6h Micos13 Eif3i Rpl24 Dad1 Cox5b Lamtor1 Gm7536 Cuedc2 Nme1 Rnd2 Jpt1 Tkt Fth1 Ucp2 Serf2 Rpl41 Eif6 Nedd8 Cuta Atox1 Pcolce
Rpl37rt Rps2 Gpx4 Coxfa4 Rpl8 Rps27a Ptms Psmb7 Pebp1 Myl6 Itpa Eif4a1 Hspbp1 Aamp Gnb2 Rps3a2 Spcs1 Ftl1 Rpl34 Prdx1 Tmem86a Rpl27 Arf5 Rps18-ps5 Ptma
Atp5me Pafah1b3 Rnh1 Ppib Pycr2 Gm14226 Maz H3f3a Tsen34 Eif3k Banf1 Slc25a5 Uqcrq Tomm40 Dynlt1b Rpl15 Rpl31 Tbc1d10a Gpt Ppp2r1a Rpl19 H2az1 Psma7 Snrpd2 Rpl26
Uqcrh Cox7a2 Ergic3 Gm10275 Fxyd6 Ckb Rps5 Gm29216 Psmb9 Arf6 Atp5f1a Cox4i1 Rpl13a Atp5mk Actg1 Oaz1 Itm2c Tsc22d1 Rplp1 Map1lc3a Pin1 Rps25 Rpl7a Atp5mj Rabac1
Bax Rab1b Sae1 Rpsa Mterf4 Rpl38 Gabarap Rpl9 Tuba1b Ctsb Mien1 Emc10 Capns1 Lgals9 Tmem9 Ptpa Rps13 Cox8a Wfdc2 Cited4 Arhgdia Ubl5 Mdh1 Uba52 Akr1a1
Fau Cox6c Rps27 Rps3 Chga Atp5mg Psmb1 Tmed1 Dynlrb1 Ubb Sec61b Eif5a Rps21 Cldn9 Rps14 Cox7a2l Ndufb11 Rpl37a Cga Rnaset2b Nme2 Mdh2 Aldh3b1 Psmc3 Ube2s
Atp5mc3 Cox5a Ptov1 Uqcr10 Cd82 Uchl1 Rpl39 Ndufa2 Ost4 Rps3a1 Prmt1 Dpysl2 Atp6v0c Mpnd Atp5pd Gm15772 Pcdhga8 Rpl4 Stmn3 Prdx2 Rps29 Ckmt1 Atp5mc1 Snrpb Ifi27
Dynlt1f Npdc1 Psme2 Ppia Cfl1 Mtch1 Chchd2 Slc35b2 Psmb3 Rps17 Ppp1ca Raly Slc25a11 Rnf187 Ssr4 Atp6v1f Ap1s1 Igfbp2 H2-D1 Atp5if1 Rps18 Rpl7 Ctsd Rpl23a Rps11

Down-regulated or lower (250):
Pnisr, Hmcn2, Nisch, Usp9x, Nktr, Ankrd12, Gm17132, Prr14l, Srsf11, Kif1b, Pou2f1, Med13l, Herc2, Nsd2, Kcnq2, Zfp609, Pik3c2a, Zfp871, Tnrc6a, Nr1d2, Trpm7, Irs4, Cep170, Syne2, Baz2a,
Mycbp2, Onecut2, GM21897, Atm, Etnk1, Akap11, Knl1, Vps13c, Fat4, Sorl1, Cenpf, Bod1l, Tnrc6b, Pign, Pbrm1, Sik2, Ptpn13, Ttll4, Kmt2d, Uvssa, Tmem245, Slc25a37, Ago2, Ino80d, Ulbp1,
Arhgap5, Lcor, Myo5a, Setd7, GM9864, Smg1, Tut4, Tmem72, Cobll1, Dync1h1, Arhgef12, Kmt2e, Pds5a, Chd6, Phc3, Arid2, Gucy2f, Kidins220, Gpatch8, Atxn7, Mdm4, Ppp1r12a, Gm14391, Tjp1, Ncor1,
Stard9, Cep295, Wnk1, Nopchap1, Zfhx4, Bahcc1, Rfx3, Gsk3b, Ddx5, Aak1, Nf1, Dock7, Dock5, Golgb1, Kat6b, Ankrd52, Zfp704, Iqgap1, Eea1, Ash1l, Pclo, Mki67, Lancl3, Ankrd17, Scai,
Wdfy3, Gm42927, Zbtb20, Zfp462, Lars2, Rnf213, Apc, Slc12a6, Prrc2b, Arfgef1, Ranbp2, Nav2, Cep192, Srrm2, Kif13b, Setd5, Ptprd, Cpeb4, Pkd2, Bptf, Dhx9, Dmxl1, Kmt2c, Sntb1, Mga,
Tet3, Nfat5, Dmd, Birc6, Eml5, Ubn2, Son, Btbd7, Elfn2, Trim66, Tnrc6c, Sned1, Prkcb, Rnf38, Mical3, Atad2, Flnb, Ankhd1, Clock, Rictor, Dido1, Slc4a7, Arhgap32, Zfp106, Ccnt2,
Vwa5b1, Cep250, Lcorl, Tasor, Ralgapb, Ttc3, Macf1, Jmjd1c, Nedd4, Sacs, Map1b, Ubr4, Aff4, Alg10, Rbm33, Kmt2a, Ahctf1, Rev3l, Kat6a, Akap13, Huwe1, Usp34, Tenm4, Mdn1, Afdn,
Cpeb2, Thoc2, Ppm1e, Bltp1, Usp48, Prrc2c, Rif1, Lnpep, Taf1, Acap2, Aff1, Fryl, Rasal2, Brwd3, Tmem178b, Mdc1, Hectd4, Ep300, Med13, Ttc39b, Hjurp, Tiam1, Grik3, Ep400, Hipk2,
Mtcl2, Arfgef3, Wdfy2, Cep350, Nipbl, Ankrd11, Fam13b, Lmbrd2, Vps13d, Gm4202, N4bp2, Hipk3, Trio, Phf3, Mpdz, Gm10052, Gm17131, Ogt, Trrap, Sorbs1, Atrx, Zfp445, Nav1, Zmiz1, Pcm1,
Ptprt, Herc1, Kif5b, Ccdc88a, Itpr1, Camsap2, Zbed6, Shank2, Atp2b4, Vps13a, Ndst1, Peg3, Srcap, Sesn3, Pdpr, Dock9, Flrt1, Zfp292, Dsp, Cntnap5a, Ckap5, Srgap2, Slfn9, Ubr5, Scn3a

Gene list: Stabilized Pituitary Gonadotrope Bulk Lbt2 GSE111403 1
Study: GSE111403
